D-3263
Homo sapiens, Enrichr library Proteomics Drug Atlas 2023

Set type: proteins whose abundance changes after treatment with a compound
Resource: https://www.nature.com/articles/s41587-022-01539-0

Up-regulated or higher (146):
- PDGFRL (platelet derived growth factor receptor like)
- SELENOW (selenoprotein W)
- SVBP (small vasohibin binding protein)
- P2RX4 (purinergic receptor P2X 4)
- ADARB1 (adenosine deaminase RNA specific B1)
- PPP3CC (protein phosphatase 3 catalytic subunit gamma)
- CYB5A (cytochrome b5 type A)
- RPP25 (ribonuclease P/MRP subunit p25)
- ACTL8 (actin like 8)
- KRT8 (keratin 8)
- STOML1 (stomatin like 1)
- EEF1AKMT2 (EEF1A lysine methyltransferase 2)
- TMEM106C (transmembrane protein 106C)
- PDE2A (phosphodiesterase 2A)
- PIP (prolactin induced protein)
- TSPAN6 (tetraspanin 6)
- EVL (Enah/Vasp-like)
- VWA1 (von Willebrand factor A domain containing 1)
- GDE1 (glycerophosphodiester phosphodiesterase 1)
- SEMG1 (semenogelin 1)
- AEBP2 (AE binding protein 2)
- HBA1 (hemoglobin subunit alpha 1)
- GSTA1 (glutathione S-transferase alpha 1)
- ZDHHC9 (zDHHC palmitoyltransferase 9)
- PTTG1 (PTTG1 regulator of sister chromatid separation, securin)
- KLK6 (kallikrein related peptidase 6)
- AZGP1 (alpha-2-glycoprotein 1, zinc-binding)
- F13A1 (coagulation factor XIII A chain)
- TIMM22 (translocase of inner mitochondrial membrane 22)
- ZFAND2A (zinc finger AN1-type containing 2A)
- SPRTN (SprT-like N-terminal domain)
- TTPA (alpha tocopherol transfer protein)
- ZNF431 (zinc finger protein 431)
- RAB30 (RAB30, member RAS oncogene family)
- ADAM22 (ADAM metallopeptidase domain 22)
- RPL35 (ribosomal protein L35)
- DDX3Y (DEAD-box helicase 3 Y-linked)
- BTBD3 (BTB domain containing 3)
- KLHL22 (kelch like family member 22)
- MUC16 (mucin 16, cell surface associated)
- ZMYND19 (zinc finger MYND-type containing 19)
- TCIRG1 (T cell immune regulator 1, ATPase H+ transporting V0 subunit a3)
- CCDC110 (coiled-coil domain containing 110)
- TSC22D2 (TSC22 domain family member 2)
- ZC3H14 (zinc finger CCCH-type containing 14)
- RMI2 (RecQ mediated genome instability 2)
- ZNF518A (zinc finger protein 518A)
- ZBTB44 (zinc finger and BTB domain containing 44)
- RBAK (RB associated KRAB zinc finger)
- RMND5B (required for meiotic nuclear division 5 homolog B)
- LRRK1 (leucine rich repeat kinase 1)
- WASHC3 (WASH complex subunit 3)
- NFE2L1 (NFE2 like bZIP transcription factor 1)
- WWOX (WW domain containing oxidoreductase)
- PPARG (peroxisome proliferator activated receptor gamma)
- CNTRL (centriolin)
- CEP152 (centrosomal protein 152)
- WNT10B (Wnt family member 10B)
- EID2 (EP300 interacting inhibitor of differentiation 2)
- BDP1 (BDP1 general transcription factor IIIB subunit)
- ITPKB (inositol-trisphosphate 3-kinase B)
- PIK3AP1 (phosphoinositide-3-kinase adaptor protein 1)
- FN1 (fibronectin 1)
- H3-3A (H3.3 histone A)
- GJB3 (gap junction protein beta 3)
- MPDZ (multiple PDZ domain crumbs cell polarity complex component)
- BRI3BP (BRI3 binding protein)
- CCNF (cyclin F)
- PPP1R15B (protein phosphatase 1 regulatory subunit 15B)
- RGN (regucalcin)
- CCDC112 (coiled-coil domain containing 112)
- NPHP3 (nephrocystin 3)
- ANXA6 (annexin A6)
- SLC45A4 (solute carrier family 45 member 4)
- ZNF335 (zinc finger protein 335)
- PRKCH (protein kinase C eta)
- ICOSLG (inducible T cell costimulator ligand)
- TRAF5 (TNF receptor associated factor 5)
- CCDC77 (coiled-coil domain containing 77)
- AMMECR1L (AMMECR1 like)
- TIAM2 (TIAM Rac1 associated GEF 2)
- ABHD18 (abhydrolase domain containing 18)
- KAZN (kazrin, periplakin interacting protein)
- EIF1AX (eukaryotic translation initiation factor 1A X-linked)
- XIRP2 (xin actin binding repeat containing 2)
- DHCR24 (24-dehydrocholesterol reductase)
- MTERF2 (mitochondrial transcription termination factor 2)
- FOXRED2 (FAD dependent oxidoreductase domain containing 2)
- PLPP6 (phospholipid phosphatase 6)
- HS6ST1 (heparan sulfate 6-O-sulfotransferase 1)
- ZIC5 (Zic family zinc finger 5)
- DESI1 (desumoylating isopeptidase 1)
- PER2 (period circadian regulator 2)
- ZBTB39 (zinc finger and BTB domain containing 39)
- TSPAN3 (tetraspanin 3)
- SERPINI1 (serpin family I member 1)
- DUSP5 (dual specificity phosphatase 5)
- PIP5K1C (phosphatidylinositol-4-phosphate 5-kinase type 1 gamma)
- H3C1 (H3 clustered histone 1)
- PHC1 (polyhomeotic homolog 1)
- ARAP2 (ArfGAP with RhoGAP domain, ankyrin repeat and PH domain 2)
- WNK2 (WNK lysine deficient protein kinase 2)
- CRYL1 (crystallin lambda 1)
- B4GALT2 (beta-1,4-galactosyltransferase 2)
- NADK (NAD kinase)
- COQ2 (coenzyme Q2, polyprenyltransferase)
- ZFAND3 (zinc finger AN1-type containing 3)
- FGB (fibrinogen beta chain)
- TMPO (thymopoietin)
- GSTM5 (glutathione S-transferase mu 5)
- TMEM39A (transmembrane protein 39A)
- MTUS2 (microtubule associated scaffold protein 2)
- ETV5 (ETS variant transcription factor 5)
- AKNA (AT-hook transcription factor)
- TADA2B (transcriptional adaptor 2B)
- ODC1 (ornithine decarboxylase 1)
- RNF8 (ring finger protein 8)
- TRNAU1AP (tRNA selenocysteine 1 associated protein 1)
- ZNF146 (zinc finger protein 146)
- SLC19A1 (solute carrier family 19 member 1)
- CMTM4 (CKLF like MARVEL transmembrane domain containing 4)
- COPS7B (COP9 signalosome subunit 7B)
- ZBED6 (zinc finger BED-type containing 6)
- MANEA (mannosidase endo-alpha)
- E2F2 (E2F transcription factor 2)
- PLPP2 (phospholipid phosphatase 2)
- KDELR2 (KDEL endoplasmic reticulum protein retention receptor 2)
- ASB1 (ankyrin repeat and SOCS box containing 1)
- HPD (4-hydroxyphenylpyruvate dioxygenase)
- LMTK2 (lemur tail kinase 2)
- ACTBL2 (actin beta like 2)
- RARA (retinoic acid receptor alpha)
- PIGX (phosphatidylinositol glycan anchor biosynthesis class X)
- ZNF483 (zinc finger protein 483)
- ISL2 (ISL LIM homeobox 2)
- ARL4C (ARF like GTPase 4C)
- EXD2 (exonuclease 3'-5' domain containing 2)
- RNF7 (ring finger protein 7)
- RGS19 (regulator of G protein signaling 19)
- GJC1 (gap junction protein gamma 1)
- EPHA1 (EPH receptor A1)
- RGL3 (ral guanine nucleotide dissociation stimulator like 3)
- SMAD2 (SMAD family member 2)
- GRK5 (G protein-coupled receptor kinase 5)
- HAL (histidine ammonia-lyase)
- RELL1 (RELT like 1)

Down-regulated or lower (145):
- ABHD3 (abhydrolase domain containing 3, phospholipase)
- AGAP2 (ArfGAP with GTPase domain, ankyrin repeat and PH domain 2)
- ANAPC16 (anaphase promoting complex subunit 16)
- ANGPTL4 (angiopoietin like 4)
- APOB (apolipoprotein B)
- APOE (apolipoprotein E)
- AREG (amphiregulin)
- ARL8A (ARF like GTPase 8A)
- ASAH1 (N-acylsphingosine amidohydrolase 1)
- BAZ2B (bromodomain adjacent to zinc finger domain 2B)
- BLOC1S3 (biogenesis of lysosomal organelles complex 1 subunit 3)
- BLOC1S4 (biogenesis of lysosomal organelles complex 1 subunit 4)
- BMERB1 (bMERB domain containing 1)
- BMPR1A (bone morphogenetic protein receptor type 1A)
- BNIP2 (BCL2 interacting protein 2)
- BRMS1L (BRMS1 like transcriptional repressor)
- CARD8 (caspase recruitment domain family member 8)
- CASP9 (caspase 9)
- CBX7 (chromobox 7)
- CCDC90B (coiled-coil domain containing 90B)
- CD274 (CD274 molecule)
- CDKN1A (cyclin dependent kinase inhibitor 1A)
- CKM (creatine kinase, M-type)
- COMMD9 (COMM domain containing 9)
- CRCP (CGRP receptor component)
- CXCL16 (C-X-C motif chemokine ligand 16)
- DCBLD1 (discoidin, CUB and LCCL domain containing 1)
- DCLRE1B (DNA cross-link repair 1B)
- DNAAF3 (dynein axonemal assembly factor 3)
- DPY30 (dpy-30 histone methyltransferase complex regulatory subunit)
- ECM1 (extracellular matrix protein 1)
- EPB41L1 (erythrocyte membrane protein band 4.1 like 1)
- EPHA5 (EPH receptor A5)
- F10 (coagulation factor X)
- F2R (coagulation factor II thrombin receptor)
- FBXL2 (F-box and leucine rich repeat protein 2)
- FGA (fibrinogen alpha chain)
- FGF19 (fibroblast growth factor 19)
- FGG (fibrinogen gamma chain)
- FGGY (FGGY carbohydrate kinase domain containing)
- FKRP (fukutin related protein)
- FOXO1 (forkhead box O1)
- FRS2 (fibroblast growth factor receptor substrate 2)
- FSTL3 (follistatin like 3)
- GATA6 (GATA binding protein 6)
- GATC (glutamyl-tRNA amidotransferase subunit C)
- GID8 (GID complex subunit 8 homolog)
- GLRX (glutaredoxin)
- GON7 (GON7 subunit of KEOPS complex)
- GRHL1 (grainyhead like transcription factor 1)
- HAUS7 (HAUS augmin like complex subunit 7)
- HINT2 (histidine triad nucleotide binding protein 2)
- HLA-E (major histocompatibility complex, class I, E)
- HLA-F (major histocompatibility complex, class I, F)
- HMBOX1 (homeobox containing 1)
- HMGN2 (high mobility group nucleosomal binding domain 2)
- HPCAL4 (hippocalcin like 4)
- IFIT1 (interferon induced protein with tetratricopeptide repeats 1)
- IL17RB (interleukin 17 receptor B)
- INO80B (INO80 complex subunit B)
- LGALS3 (galectin 3)
- LIPA (lipase A, lysosomal acid type)
- LRP10 (LDL receptor related protein 10)
- MADD (MAP kinase activating death domain)
- MEGF8 (multiple EGF like domains 8)
- MID2 (midline 2)
- MIEF2 (mitochondrial elongation factor 2)
- MR1 (major histocompatibility complex, class I-related)
- MRPL32 (mitochondrial ribosomal protein L32)
- MSLN (mesothelin)
- MT1E (metallothionein 1E)
- MT2A (metallothionein 2A)
- MXRA7 (matrix remodeling associated 7)
- MYH7B (myosin heavy chain 7B)
- NAAA (N-acylethanolamine acid amidase)
- NCKAP1L (NCK associated protein 1 like)
- NDFIP1 (Nedd4 family interacting protein 1)
- NFKBIA (NFKB inhibitor alpha)
- NUCB1 (nucleobindin 1)
- OBSL1 (obscurin like cytoskeletal adaptor 1)
- OGFOD2 (2-oxoglutarate and iron dependent oxygenase domain containing 2)
- PITX2 (paired like homeodomain 2)
- PLEC (plectin)
- PLEKHA8 (pleckstrin homology domain containing A8)
- PLEKHG5 (pleckstrin homology and RhoGEF domain containing G5)
- PMF1 (polyamine modulated factor 1)
- PML (PML nuclear body scaffold)
- POLE4 (DNA polymerase epsilon 4, accessory subunit)
- PPP1R2 (protein phosphatase 1 regulatory inhibitor subunit 2)
- PRF1 (perforin 1)
- PRPF40B (pre-mRNA processing factor 40B)
- PSAP (prosaposin)
- PTBP1 (polypyrimidine tract binding protein 1)
- QTMAN (queuosine-tRNA mannosyltransferase)
- RABIF (RAB interacting factor)
- RFX7 (regulatory factor X7)
- RGS20 (regulator of G protein signaling 20)
- RHOQ (ras homolog family member Q)
- RNF111 (ring finger protein 111)
- RNF13 (ring finger protein 13)
- RNF17 (ring finger protein 17)
- RNFT2 (ring finger protein, transmembrane 2)
- RPL36A (ribosomal protein L36a)
- SAMTOR (S-adenosylmethionine sensor upstream of mTORC1)
- SASH1 (SAM and SH3 domain containing 1)
- SERPINE1 (serpin family E member 1)
- SH2B2 (SH2B adaptor protein 2)
- SHFL (shiftless antiviral inhibitor of ribosomal frameshifting)
- SKIL (SKI like proto-oncogene)
- SLC30A6 (solute carrier family 30 member 6)
- SLC6A17 (solute carrier family 6 member 17)
- SMIM19 (small integral membrane protein 19)
- SNAPC3 (small nuclear RNA activating complex polypeptide 3)
- STARD13 (StAR related lipid transfer domain containing 13)
- STYK1 (STY kinase 1)
- SUMO2 (small ubiquitin like modifier 2)
- SYBU (syntabulin)
- SYT17 (synaptotagmin 17)
- TAB3 (TGF-beta activated kinase 1 (MAP3K7) binding protein 3)
- TACSTD2 (tumor associated calcium signal transducer 2)
- TASP1 (taspase 1)
- TBC1D25 (TBC1 domain family member 25)
- TIMM8A (translocase of inner mitochondrial membrane 8A)
- TIMP3 (TIMP metallopeptidase inhibitor 3)
- TJP1 (tight junction protein 1)
- TM7SF2 (transmembrane 7 superfamily member 2)
- TMEM184C (transmembrane protein 184C)
- TMEM87A (transmembrane protein 87A)
- TMEM98 (transmembrane protein 98)
- TMX2 (thioredoxin related transmembrane protein 2)
- TNFRSF10B (TNF receptor superfamily member 10b)
- TNFRSF21 (TNF receptor superfamily member 21)
- TOMM5 (translocase of outer mitochondrial membrane 5)
- TOR2A (torsin family 2 member A)
- TP53I3 (tumor protein p53 inducible protein 3)
- TPM1 (tropomyosin 1)
- TPM4 (tropomyosin 4)
- TRAF3IP2 (TRAF3 interacting protein 2)
- VSNL1 (visinin like 1)
- ZNF581 (zinc finger protein 581)
- ZNF628 (zinc finger protein 628)
- ZNF655 (zinc finger protein 655)
- ZNF697 (zinc finger protein 697)
- ZNF771 (zinc finger protein 771)
- ZNF865 (zinc finger protein 865)
